CPD001 MCF7 6H-fluphenazine dihydrochloride-10.0
Homo sapiens, Enrichr library LINCS L1000 Chem Pert

Set type: genes differentially expressed after treatment with a drug or compound
Resource: https://clue.io/

Up-regulated or higher (19):
ARHGAP35, FKBP1A, ANKRA2, AHNAK, DIPK2B, GSDME, NRIP1, OTOF, FBXW10B, WFS1, KIF5B, ADCYAP1, KCNJ12, CEP104, DEXI, CLEC16A, HOXA11, B3GALT2, ACSF2

Down-regulated or lower (26):
- IFI44L (interferon induced protein 44 like)
- GRN (granulin precursor)
- ADRB2 (adrenoceptor beta 2)
- DUSP3 (dual specificity phosphatase 3)
- COPS8 (COP9 signalosome subunit 8)
- PIN1 (peptidylprolyl cis/trans isomerase, NIMA-interacting 1)
- EXOC6B (exocyst complex component 6B)
- ITGB3BP (integrin subunit beta 3 binding protein)
- ACAT1 (acetyl-CoA acetyltransferase 1)
- ETF1 (eukaryotic translation termination factor 1)
- MTCL1 (microtubule crosslinking factor 1)
- ANXA2P2 (annexin A2 pseudogene 2)
- CASP2 (caspase 2)
- ANXA2P1 (annexin A2 pseudogene 1)
- NALF2 (NALCN channel auxiliary factor 2)
- CREBBP (CREB binding lysine acetyltransferase)
- GNG5 (G protein subunit gamma 5)
- COPE (coat protein complex I subunit epsilon)
- SOX11 (SRY-box transcription factor 11)
- CREBZF (CREB/ATF bZIP transcription factor)
- TMEM109 (transmembrane protein 109)
- IGFBP1 (insulin like growth factor binding protein 1)
- ABCG1 (ATP binding cassette subfamily G member 1)
- CCDC81 (coiled-coil domain containing 81)
- ARSD (arylsulfatase D)
- CD7 (CD7 molecule)
